# Goserelin (acetate)_SW 1088

Organism: Homo sapiens
Source: Harmonizome dataset Tahoe Therapeutics Tahoe 100M Perturbation Atlas
Set type: drug perturbation
Association: gene-drug perturbation associations by differential expression of gene following drug perturbation
Measurement: gene expression by RNA-seq

Goserelin (acetate) perturbation in SW 1088 cell line (Tahoe Therapeutics)

Increased expression (100):
- MYH9 (myosin heavy chain 9)
- AKAP12 (A-kinase anchoring protein 12)
- B2M (beta-2-microglobulin)
- HSP90AB1 (heat shock protein 90 alpha family class B member 1)
- TRIO (trio Rho guanine nucleotide exchange factor)
- CD44 (CD44 molecule (IN blood group))
- KTN1 (kinectin 1)
- FNDC3B (fibronectin type III domain containing 3B)
- ZC3HAV1 (zinc finger CCCH-type containing, antiviral 1)
- MSN (moesin)
- APLP2 (amyloid beta precursor like protein 2)
- RND3 (Rho family GTPase 3)
- ARRDC3 (arrestin domain containing 3)
- PTMA (prothymosin alpha)
- RPS6 (ribosomal protein S6)
- KYNU (kynureninase)
- RAB1A (RAB1A, member RAS oncogene family)
- ETS1 (ETS proto-oncogene 1, transcription factor)
- TMED9 (transmembrane p24 trafficking protein 9)
- TPM3 (tropomyosin 3)
- NPM1 (nucleophosmin 1)
- SERPINE1 (serpin family E member 1)
- PLOD2 (procollagen-lysine,2-oxoglutarate 5-dioxygenase 2)
- HSP90AA1 (heat shock protein 90 alpha family class A member 1)
- MACF1 (microtubule actin crosslinking factor 1)
- MAP1B (microtubule associated protein 1B)
- P4HA1 (prolyl 4-hydroxylase subunit alpha 1)
- NAMPT (nicotinamide phosphoribosyltransferase)
- YWHAZ (tyrosine 3-monooxygenase/tryptophan 5-monooxygenase activation protein zeta)
- DSCAM (DS cell adhesion molecule)
- SLC2A3 (solute carrier family 2 member 3)
- LUC7L3 (LUC7 like 3 pre-mRNA splicing factor)
- ERRFI1 (ERBB receptor feedback inhibitor 1)
- RBM39 (RNA binding motif protein 39)
- IGF2BP2 (insulin like growth factor 2 mRNA binding protein 2)
- DCBLD2 (discoidin, CUB and LCCL domain containing 2)
- MAP4K4 (mitogen-activated protein kinase kinase kinase kinase 4)
- TAPBP (TAP binding protein)
- CALD1 (caldesmon 1)
- ELL2 (elongation factor for RNA polymerase II 2)
- HIVEP2 (HIVEP zinc finger 2)
- RTN4 (reticulon 4)
- DYNC1H1 (dynein cytoplasmic 1 heavy chain 1)
- EIF5B (eukaryotic translation initiation factor 5B)
- LRRFIP1 (LRR binding FLII interacting protein 1)
- CD63 (CD63 molecule)
- BHLHE40 (basic helix-loop-helix family member e40)
- TXNIP (thioredoxin interacting protein)
- ABL2 (ABL proto-oncogene 2, non-receptor tyrosine kinase)
- BRD4 (bromodomain containing 4)
- EIF1 (eukaryotic translation initiation factor 1)
- HSPA9 (heat shock protein family A (Hsp70) member 9)
- YWHAE (tyrosine 3-monooxygenase/tryptophan 5-monooxygenase activation protein epsilon)
- KLC1 (kinesin light chain 1)
- POLR2A (RNA polymerase II subunit A)
- S100A9 (S100 calcium binding protein A9)
- RPS2 (ribosomal protein S2)
- MYL6 (myosin light chain 6)
- PABPC1 (poly(A) binding protein cytoplasmic 1)
- GLS2 (glutaminase 2)
- SFPQ (splicing factor proline and glutamine rich)
- ANKRD12 (ankyrin repeat domain 12)
- FMNL2 (formin like 2)
- TLN1 (talin 1)
- SHB (SH2 domain containing adaptor protein B)
- FOSL1 (FOS like 1, AP-1 transcription factor subunit)
- FER (FER tyrosine kinase)
- OSBPL8 (oxysterol binding protein like 8)
- ABLIM3 (actin binding LIM protein family member 3)
- CYLD (CYLD lysine 63 deubiquitinase)
- IQGAP1 (IQ motif containing GTPase activating protein 1)
- HDAC9 (histone deacetylase 9)
- CTSB (cathepsin B)
- RAP1B (RAP1B, member of RAS oncogene family)
- UGCG (UDP-glucose ceramide glucosyltransferase)
- AKAP9 (A-kinase anchoring protein 9)
- TM9SF4 (transmembrane 9 superfamily member 4)
- NEDD4L (NEDD4 like E3 ubiquitin protein ligase)
- YTHDC1 (YTH N6-methyladenosine RNA binding protein C1)
- RPL7 (ribosomal protein L7)
- ERBIN (erbb2 interacting protein)
- TTC17 (tetratricopeptide repeat domain 17)
- ESYT2 (extended synaptotagmin 2)
- RPS12 (ribosomal protein S12)
- CRIM1 (cysteine rich transmembrane BMP regulator 1)
- SPATS2L (spermatogenesis associated serine rich 2 like)
- NFE2L1 (NFE2 like bZIP transcription factor 1)
- SMC5 (structural maintenance of chromosomes 5)
- RPS3 (ribosomal protein S3)
- RBM25 (RNA binding motif protein 25)
- MATR3 (matrin 3)
- PLAUR (plasminogen activator, urokinase receptor)
- CCNL1 (cyclin L1)
- JARID2 (jumonji and AT-rich interaction domain containing 2)
- MYOF (myoferlin)
- YWHAG (tyrosine 3-monooxygenase/tryptophan 5-monooxygenase activation protein gamma)
- PMM2 (phosphomannomutase 2)
- MKNK2 (MAPK interacting serine/threonine kinase 2)
- SKAP2 (src kinase associated phosphoprotein 2)
- HNRNPC (heterogeneous nuclear ribonucleoprotein C)

Decreased expression (100):
- F3 (coagulation factor III, tissue factor)
- TIMP3 (TIMP metallopeptidase inhibitor 3)
- FN1 (fibronectin 1)
- LOX (lysyl oxidase)
- CXCL8 (C-X-C motif chemokine ligand 8)
- SEMA5A (semaphorin 5A)
- HLA-B (major histocompatibility complex, class I, B)
- HSPA5 (heat shock protein family A (Hsp70) member 5)
- CDH13 (cadherin 13)
- KAZN (kazrin, periplakin interacting protein)
- COL6A2 (collagen type VI alpha 2 chain)
- CALU (calumenin)
- PSD3 (pleckstrin and Sec7 domain containing 3)
- HMGA2 (high mobility group AT-hook 2)
- P4HA2 (prolyl 4-hydroxylase subunit alpha 2)
- NRXN3 (neurexin 3)
- TGFBI (transforming growth factor beta induced)
- BIRC6 (baculoviral IAP repeat containing 6)
- ZMYND8 (zinc finger MYND-type containing 8)
- TMEM158 (transmembrane protein 158)
- PDE4D (phosphodiesterase 4D)
- SLC25A37 (solute carrier family 25 member 37)
- ANKIB1 (ankyrin repeat and IBR domain containing 1)
- TNS3 (tensin 3)
- GNB1 (G protein subunit beta 1)
- COG6 (component of oligomeric golgi complex 6)
- HLA-A (major histocompatibility complex, class I, A)
- HLA-C (major histocompatibility complex, class I, C)
- COL1A2 (collagen type I alpha 2 chain)
- PFKFB4 (6-phosphofructo-2-kinase/fructose-2,6-biphosphatase 4)
- ASCC3 (activating signal cointegrator 1 complex subunit 3)
- LIMS1 (LIM zinc finger domain containing 1)
- AHNAK (AHNAK nucleoprotein)
- RAI14 (retinoic acid induced 14)
- FTH1 (ferritin heavy chain 1)
- PHLDA1 (pleckstrin homology like domain family A member 1)
- ITPR1 (inositol 1,4,5-trisphosphate receptor type 1)
- SOD2 (superoxide dismutase 2)
- PGK1 (phosphoglycerate kinase 1)
- TTC3 (tetratricopeptide repeat domain 3)
- TPM4 (tropomyosin 4)
- ERC2 (ELKS/RAB6-interacting/CAST family member 2)
- ITCH (itchy E3 ubiquitin protein ligase)
- FBXO11 (F-box protein 11)
- GNAS (GNAS complex locus)
- ATXN1 (ataxin 1)
- PRSS23 (serine protease 23)
- CA12 (carbonic anhydrase 12)
- TFPI (tissue factor pathway inhibitor)
- HIPK2 (homeodomain interacting protein kinase 2)
- EFNA5 (ephrin A5)
- CADM1 (cell adhesion molecule 1)
- DKK3 (dickkopf Wnt signaling pathway inhibitor 3)
- SOX5 (SRY-box transcription factor 5)
- CYP1B1 (cytochrome P450 family 1 subfamily B member 1)
- PLOD1 (procollagen-lysine,2-oxoglutarate 5-dioxygenase 1)
- COL6A1 (collagen type VI alpha 1 chain)
- SEC31A (SEC31 homolog A, COPII component)
- CANX (calnexin)
- SPDYA (speedy/RINGO cell cycle regulator family member A)
- MAP3K2 (mitogen-activated protein kinase kinase kinase 2)
- VDAC1 (voltage dependent anion channel 1)
- RAD51B (RAD51 paralog B)
- COL5A1 (collagen type V alpha 1 chain)
- IL6 (interleukin 6)
- FKBP10 (FKBP prolyl isomerase 10)
- BBS9 (Bardet-Biedl syndrome 9)
- MICAL3 (microtubule associated monooxygenase, calponin and LIM domain containing 3)
- CLIC4 (CLIC family member 4)
- TPM1 (tropomyosin 1)
- APBB2 (amyloid beta precursor protein binding family B member 2)
- GAPDH (glyceraldehyde-3-phosphate dehydrogenase)
- TAS2R14 (taste 2 receptor member 14)
- MKLN1 (muskelin 1)
- GOLM2 (golgi membrane protein 2)
- KMT2C (lysine methyltransferase 2C)
- CNOT1 (CCR4-NOT transcription complex subunit 1)
- ERGIC1 (endoplasmic reticulum-golgi intermediate compartment 1)
- RBMS1 (RNA binding motif single stranded interacting protein 1)
- APOLD1 (apolipoprotein L domain containing 1)
- ITGB1 (integrin subunit beta 1)
- HM13 (histocompatibility minor 13)
- PTTG1IP (PTTG1 interacting protein)
- MRPS6 (mitochondrial ribosomal protein S6)
- TPT1 (tumor protein, translationally-controlled 1)
- VCL (vinculin)
- TRPC4AP (transient receptor potential cation channel subfamily C member 4 associated protein)
- ZCCHC7 (zinc finger CCHC-type containing 7)
- BCAT1 (branched chain amino acid transaminase 1)
- ABI3BP (ABI family member 3 binding protein)
- OSMR (oncostatin M receptor)
- SPOCK1 (SPARC (osteonectin), cwcv and kazal like domains proteoglycan 1)
- NALF1 (NALCN channel auxiliary factor 1)
- SMURF1 (SMAD specific E3 ubiquitin protein ligase 1)
- LYST (lysosomal trafficking regulator)
- COL5A2 (collagen type V alpha 2 chain)
- GOLGA4 (golgin A4)
- IKBIP (IKBKB interacting protein)
- RBM3 (RNA binding motif protein 3)
- SEMA4B (semaphorin 4B)
